Gene set: APTO-253_SW48
Species: Homo sapiens
Database: Harmonizome dataset Tahoe Therapeutics Tahoe 100M Perturbation Atlas
Description: APTO-253 perturbation in SW48 cell line (Tahoe Therapeutics)
Set type: drug perturbation
Association: gene-drug perturbation associations by differential expression of gene following drug perturbation
Measurement: gene expression by RNA-seq

Increased expression (100):
HSP90AA1, PTMA, HSPA5, ITGA2, RCOR1, ZFP36L1, AKAP13, SYNE2, LAMA4, EGFR, HSP90AB1, LOC102724023, SGMS2, RPL3, HILPDA, HSPA8, SNX9, BIRC3, LAMC2, SEPTIN9, VCL, NUP50, SMAD3, DOCK5, HMGA2,
PABPC1, HSPD1, FHL2, ARHGAP42, RAD51B, ZSWIM6, NAALADL2, MBOAT2, EEF1A1, LAMB3, RPS2, ABR, JARID2, EFNB2, PRKDC, ATP2B1, VMP1, CENPF, ITGB1, ANXA1, AKAP12, TXNIP, FOS, SERBP1, ENO1,
SEMA3B, PPP3CA, GDF15, ANLN, FAM120A, POTEF, KTN1, GBE1, MACF1, OXSR1, NPM1, ALCAM, CLIP2, PCBP2, LPP, JUN, HOMER1, TCF7L2, BCLAF1, ARID1B, PARD3B, DST, CCT2, KLF3, HERC4,
HNRNPR, RNASE1, EZR, CREB5, RAB7A, PDLIM5, ANXA2, DSPP, IMMP2L, NFKBIA, CBX3, DIAPH1, RRM2, SLC5A3, TSC22D2, FOSB, SORL1, DNAJC5, YWHAZ, MKLN1, FLOT1, HNRNPU, FMNL2, MAN1A1, DCLK1

Decreased expression (100):
- CD55 (CD55 molecule (Cromer blood group))
- TPT1 (tumor protein, translationally-controlled 1)
- RPS29 (ribosomal protein S29)
- RPLP1 (ribosomal protein lateral stalk subunit P1)
- RPL37A (ribosomal protein L37a)
- RPL35A (ribosomal protein L35a)
- TMSB10 (thymosin beta 10)
- RPS24 (ribosomal protein S24)
- NDRG1 (N-myc downstream regulated 1)
- RPLP2 (ribosomal protein lateral stalk subunit P2)
- RBM25 (RNA binding motif protein 25)
- RPS12 (ribosomal protein S12)
- RPS3 (ribosomal protein S3)
- RPS6 (ribosomal protein S6)
- FAT1 (FAT atypical cadherin 1)
- RPL26 (ribosomal protein L26)
- RNF43 (ring finger protein 43)
- RPS13 (ribosomal protein S13)
- RPL9 (ribosomal protein L9)
- MT2A (metallothionein 2A)
- EIF1 (eukaryotic translation initiation factor 1)
- RPL11 (ribosomal protein L11)
- RPS25 (ribosomal protein S25)
- GOLGA4 (golgin A4)
- CD36 (CD36 molecule (CD36 blood group))
- PNISR (PNN interacting serine and arginine rich protein)
- RPL36 (ribosomal protein L36)
- RPS19 (ribosomal protein S19)
- RPL34 (ribosomal protein L34)
- RPL12 (ribosomal protein L12)
- RPS27A (ribosomal protein S27a)
- RPL38 (ribosomal protein L38)
- HLA-B (major histocompatibility complex, class I, B)
- RPS21 (ribosomal protein S21)
- BDP1 (BDP1 general transcription factor IIIB subunit)
- PHLDA1 (pleckstrin homology like domain family A member 1)
- EVA1C (eva-1 homolog C)
- RPL27A (ribosomal protein L27a)
- RUNX2 (RUNX family transcription factor 2)
- COX4I1 (cytochrome c oxidase subunit 4I1)
- OGA (O-GlcNAcase)
- HNRNPH1 (heterogeneous nuclear ribonucleoprotein H1)
- ASNS (asparagine synthetase (glutamine-hydrolyzing))
- RPS27 (ribosomal protein S27)
- SLC7A11 (solute carrier family 7 member 11)
- RPS15 (ribosomal protein S15)
- SCFD1 (sec1 family domain containing 1)
- SLC25A5 (solute carrier family 25 member 5)
- SERINC5 (serine incorporator 5)
- KMT2C (lysine methyltransferase 2C)
- RPL13A (ribosomal protein L13a)
- UBE2D2 (ubiquitin conjugating enzyme E2 D2)
- EIF2S2 (eukaryotic translation initiation factor 2 subunit beta)
- GNAS (GNAS complex locus)
- TPM4 (tropomyosin 4)
- PRKRIP1 (PRKR interacting protein 1)
- USP34 (ubiquitin specific peptidase 34)
- STRN3 (striatin 3)
- RALGPS2 (Ral GEF with PH domain and SH3 binding motif 2)
- MINDY2 (MINDY lysine 48 deubiquitinase 2)
- SCD (stearoyl-CoA desaturase)
- YLPM1 (YLP motif containing 1)
- KDM3A (lysine demethylase 3A)
- ERBIN (erbb2 interacting protein)
- PPFIA1 (PPFI scaffold protein A1)
- RPS16 (ribosomal protein S16)
- PHIP (PHIP subunit of CUL4-Ring ligase complex)
- CSNK1A1 (casein kinase 1 alpha 1)
- ZNF638 (zinc finger protein 638)
- ARHGEF12 (Rho guanine nucleotide exchange factor 12)
- WAC (WW domain containing adaptor with coiled-coil)
- RPL7A (ribosomal protein L7a)
- RPL5 (ribosomal protein L5)
- MAP4K5 (mitogen-activated protein kinase kinase kinase kinase 5)
- PTBP2 (polypyrimidine tract binding protein 2)
- PFKP (phosphofructokinase, platelet)
- NFAT5 (nuclear factor of activated T cells 5)
- RAPGEF2 (Rap guanine nucleotide exchange factor 2)
- ARHGAP5 (Rho GTPase activating protein 5)
- DDX17 (DEAD-box helicase 17)
- UBE2H (ubiquitin conjugating enzyme E2 H)
- RPL37 (ribosomal protein L37)
- NR4A2 (nuclear receptor subfamily 4 group A member 2)
- RB1CC1 (RB1 inducible coiled-coil 1)
- RPL28 (ribosomal protein L28)
- DENND1A (DENN domain containing 1A)
- ZMYM2 (zinc finger MYM-type containing 2)
- PHF14 (PHD finger protein 14)
- TAF1D (TATA-box binding protein associated factor, RNA polymerase I subunit D)
- BRWD3 (bromodomain and WD repeat domain containing 3)
- RPL31 (ribosomal protein L31)
- RPS23 (ribosomal protein S23)
- ARFGEF3 (ARFGEF family member 3)
- SLC38A2 (solute carrier family 38 member 2)
- NAP1L1 (nucleosome assembly protein 1 like 1)
- HDAC8 (histone deacetylase 8)
- ANKS1A (ankyrin repeat and sterile alpha motif domain containing 1A)
- THOC1 (THO complex subunit 1)
- FNDC3A (fibronectin type III domain containing 3A)
- FTL (ferritin light chain)
